Organism: Homo sapiens
Source: Enrichr library Proteomics Drug Atlas 2023
Set type: proteins whose abundance changes after treatment with a compound
Resource: https://www.nature.com/articles/s41587-022-01539-0

Up-regulated or higher (147):
- ERCC6L2 (ERCC excision repair 6 like 2)
- MSLN (mesothelin)
- ARHGEF40 (Rho guanine nucleotide exchange factor 40)
- CST6 (cystatin E/M)
- NFKBIL1 (NFKB inhibitor like 1)
- FOXM1 (forkhead box M1)
- ARHGEF26 (Rho guanine nucleotide exchange factor 26)
- ADGRL1 (adhesion G protein-coupled receptor L1)
- FAM117A (family with sequence similarity 117 member A)
- GREB1 (growth regulating estrogen receptor binding 1)
- SOCS2 (suppressor of cytokine signaling 2)
- GSTO2 (glutathione S-transferase omega 2)
- IFFO2 (intermediate filament family orphan 2)
- PTPRD (protein tyrosine phosphatase receptor type D)
- GCH1 (GTP cyclohydrolase 1)
- HAPLN3 (hyaluronan and proteoglycan link protein 3)
- FBXW2 (F-box and WD repeat domain containing 2)
- ZBED2 (zinc finger BED-type containing 2)
- ACAP3 (ArfGAP with coiled-coil, ankyrin repeat and PH domains 3)
- ADPRH (ADP-ribosylarginine hydrolase)
- TDRKH (tudor and KH domain containing)
- GPD1 (glycerol-3-phosphate dehydrogenase 1)
- TPPP (tubulin polymerization promoting protein)
- PDE9A (phosphodiesterase 9A)
- KLHL18 (kelch like family member 18)
- PARP16 (poly(ADP-ribose) polymerase family member 16)
- TMEM131L (transmembrane 131 like)
- EPB41L4B (erythrocyte membrane protein band 4.1 like 4B)
- ZHX1 (zinc fingers and homeoboxes 1)
- FAM20C (FAM20C golgi associated secretory pathway kinase)
- MED7 (mediator complex subunit 7)
- SLC25A21 (solute carrier family 25 member 21)
- PWWP2B (PWWP domain containing 2B)
- ARHGEF4 (Rho guanine nucleotide exchange factor 4)
- NAGS (N-acetylglutamate synthase)
- ENO1 (enolase 1)
- CA8 (carbonic anhydrase 8 (inactive))
- ZNF746 (zinc finger protein 746)
- PLPP6 (phospholipid phosphatase 6)
- UBQLN1 (ubiquilin 1)
- B4GALT3 (beta-1,4-galactosyltransferase 3)
- ATG2A (autophagy related 2A)
- RMND5B (required for meiotic nuclear division 5 homolog B)
- FBXO44 (F-box protein 44)
- NECTIN2 (nectin cell adhesion molecule 2)
- CBLC (Cbl proto-oncogene C)
- MAP3K1 (mitogen-activated protein kinase kinase kinase 1)
- CLCN2 (chloride voltage-gated channel 2)
- TSPAN31 (tetraspanin 31)
- LRRC45 (leucine rich repeat containing 45)
- BSN (bassoon presynaptic cytomatrix protein)
- ASB7 (ankyrin repeat and SOCS box containing 7)
- RARA (retinoic acid receptor alpha)
- PTBP1 (polypyrimidine tract binding protein 1)
- RHBDD2 (rhomboid domain containing 2)
- PBX3 (PBX homeobox 3)
- EIF5A2 (eukaryotic translation initiation factor 5A2)
- SOX4 (SRY-box transcription factor 4)
- SPTA1 (spectrin alpha, erythrocytic 1)
- RAB36 (RAB36, member RAS oncogene family)
- SLC39A8 (solute carrier family 39 member 8)
- PRR5 (proline rich 5)
- TRIM7 (tripartite motif containing 7)
- NCKAP5L (NCK associated protein 5 like)
- ZNF160 (zinc finger protein 160)
- PHLDB3 (pleckstrin homology like domain family B member 3)
- VDR (vitamin D receptor)
- ANKEF1 (ankyrin repeat and EF-hand domain containing 1)
- KRT222 (keratin 222)
- ZFYVE21 (zinc finger FYVE-type containing 21)
- TECPR2 (tectonin beta-propeller repeat containing 2)
- ABHD17A (abhydrolase domain containing 17A, depalmitoylase)
- ZBTB20 (zinc finger and BTB domain containing 20)
- DUSP14 (dual specificity phosphatase 14)
- MED19 (mediator complex subunit 19)
- ZNF3 (zinc finger protein 3)
- DYNC2LI1 (dynein cytoplasmic 2 light intermediate chain 1)
- CYB5D2 (cytochrome b5 domain containing 2)
- ZNF205 (zinc finger protein 205)
- CACNB3 (calcium voltage-gated channel auxiliary subunit beta 3)
- LUC7L2 (LUC7 like 2, pre-mRNA splicing factor)
- ROR1 (ROR family WNT receptor 1)
- SERAC1 (serine active site containing 1)
- PAXIP1 (PAX interacting protein 1)
- DHDDS (dehydrodolichyl diphosphate synthase subunit)
- GIN1 (gypsy retrotransposon integrase 1)
- TMC5 (transmembrane channel like 5)
- ZNF740 (zinc finger protein 740)
- ELK1 (ETS transcription factor ELK1)
- TULP4 (TUB like protein 4)
- PRSS12 (serine protease 12)
- CASKIN1 (CASK interacting protein 1)
- SLC11A2 (solute carrier family 11 member 2)
- ACTBL2 (actin beta like 2)
- UHMK1 (U2AF homology motif kinase 1)
- MED26 (mediator complex subunit 26)
- ATP9B (ATPase phospholipid transporting 9B)
- MIGA2 (mitoguardin 2)
- RAB6B (RAB6B, member RAS oncogene family)
- CEP70 (centrosomal protein 70)
- RAD51D (RAD51 paralog D)
- TRDMT1 (tRNA aspartic acid methyltransferase 1)
- TMEM184C (transmembrane protein 184C)
- NR2C1 (nuclear receptor subfamily 2 group C member 1)
- PLK4 (polo like kinase 4)
- CENPH (centromere protein H)
- IKBKG (inhibitor of nuclear factor kappa B kinase regulatory subunit gamma)
- AMACR (alpha-methylacyl-CoA racemase)
- TIGD5 (tigger transposable element derived 5)
- SHROOM1 (shroom family member 1)
- RPGR (retinitis pigmentosa GTPase regulator)
- SLC35A3 (solute carrier family 35 member A3)
- PLSCR3 (phospholipid scramblase 3)
- PIP (prolactin induced protein)
- SLC19A2 (solute carrier family 19 member 2)
- FAM185A (family with sequence similarity 185 member A)
- ZHX3 (zinc fingers and homeoboxes 3)
- XRCC2 (X-ray repair cross complementing 2)
- TNK2 (tyrosine kinase non receptor 2)
- ABHD18 (abhydrolase domain containing 18)
- FITM2 (fat storage inducing transmembrane protein 2)
- E2F2 (E2F transcription factor 2)
- ADAM22 (ADAM metallopeptidase domain 22)
- SLC25A4 (solute carrier family 25 member 4)
- GALNT4 (polypeptide N-acetylgalactosaminyltransferase 4)
- RXRG (retinoid X receptor gamma)
- SNX21 (sorting nexin family member 21)
- VWA1 (von Willebrand factor A domain containing 1)
- TCF7L2 (transcription factor 7 like 2)
- VIM (vimentin)
- ABITRAM (actin binding transcription modulator)
- NFATC3 (nuclear factor of activated T cells 3)
- ANKLE1 (ankyrin repeat and LEM domain containing 1)
- PEX7 (peroxisomal biogenesis factor 7)
- BPTF (bromodomain PHD finger transcription factor)
- RASSF5 (Ras association domain family member 5)
- SPATA20 (spermatogenesis associated 20)
- CPTP (ceramide-1-phosphate transfer protein)
- NTAN1 (N-terminal asparagine amidase)
- ABCB4 (ATP binding cassette subfamily B member 4)
- DMTF1 (cyclin D binding myb like transcription factor 1)
- RMI2 (RecQ mediated genome instability 2)
- GPN3 (GPN-loop GTPase 3)
- LRRIQ1 (leucine rich repeats and IQ motif containing 1)
- FBXO46 (F-box protein 46)
- CRAT (carnitine O-acetyltransferase)
- FBRSL1 (fibrosin like 1)

Down-regulated or lower (147):
- TIMCC (TIM double twin CX3C motif chaperone)
- GLRX (glutaredoxin)
- FBXL20 (F-box and leucine rich repeat protein 20)
- CYLD (CYLD lysine 63 deubiquitinase)
- NEBL (nebulette)
- KLK6 (kallikrein related peptidase 6)
- CHAC1 (ChaC glutathione specific gamma-glutamylcyclotransferase 1)
- ERCC1 (ERCC excision repair 1, endonuclease non-catalytic subunit)
- TTC39C (tetratricopeptide repeat domain 39C)
- LYST (lysosomal trafficking regulator)
- PPP2R5C (protein phosphatase 2 regulatory subunit B'gamma)
- BRWD3 (bromodomain and WD repeat domain containing 3)
- UBN1 (ubinuclein 1)
- MAPK12 (mitogen-activated protein kinase 12)
- KLHDC2 (kelch domain containing 2)
- IGFBP5 (insulin like growth factor binding protein 5)
- TMEM219 (transmembrane protein 219)
- FAM110C (family with sequence similarity 110 member C)
- PUM2 (pumilio RNA binding family member 2)
- CCDC57 (coiled-coil domain containing 57)
- CRAMP1 (cramped chromatin regulator 1)
- GSTA1 (glutathione S-transferase alpha 1)
- SNRK (SNF related kinase)
- SERPING1 (serpin family G member 1)
- ATXN7L3B (ataxin 7 like 3B)
- GRK6 (G protein-coupled receptor kinase 6)
- NEIL1 (nei like DNA glycosylase 1)
- LRP10 (LDL receptor related protein 10)
- ARL4C (ARF like GTPase 4C)
- ADCK5 (aarF domain containing kinase 5)
- COMMD5 (COMM domain containing 5)
- ZNF175 (zinc finger protein 175)
- STARD3 (StAR related lipid transfer domain containing 3)
- TUB (TUB bipartite transcription factor)
- MINDY4 (MINDY lysine 48 deubiquitinase 4)
- POLQ (DNA polymerase theta)
- MTHFD2L (methylenetetrahydrofolate dehydrogenase (NADP+ dependent) 2 like)
- CTNND2 (catenin delta 2)
- ZNF444 (zinc finger protein 444)
- NHSL1 (NHS like 1)
- NFE2L3 (NFE2 like bZIP transcription factor 3)
- ZNF518B (zinc finger protein 518B)
- ZSCAN32 (zinc finger and SCAN domain containing 32)
- AGAP2 (ArfGAP with GTPase domain, ankyrin repeat and PH domain 2)
- ADAT2 (adenosine deaminase tRNA specific 2)
- TSKU (tsukushi, small leucine rich proteoglycan)
- OGG1 (8-oxoguanine DNA glycosylase)
- SIAH1 (siah E3 ubiquitin protein ligase 1)
- SP140 (SP140 nuclear body protein)
- TBC1D12 (TBC1 domain family member 12)
- RASGRP2 (RAS guanyl releasing protein 2)
- ZNF771 (zinc finger protein 771)
- ALG14 (ALG14 UDP-N-acetylglucosaminyltransferase subunit)
- WSB1 (WD repeat and SOCS box containing 1)
- DEAF1 (DEAF1 transcription factor)
- CPN1 (carboxypeptidase N subunit 1)
- APOB (apolipoprotein B)
- SLC49A4 (solute carrier family 49 member 4)
- SHC4 (SHC adaptor protein 4)
- HPX (hemopexin)
- KDM8 (lysine demethylase 8 (putative))
- S100PBP (S100P binding protein)
- FAT2 (FAT atypical cadherin 2)
- GRTP1 (growth hormone regulated TBC protein 1)
- CCDC82 (coiled-coil domain containing 82)
- RGN (regucalcin)
- ZNF410 (zinc finger protein 410)
- CROCC2 (ciliary rootlet coiled-coil, rootletin family member 2)
- PCBD2 (pterin-4 alpha-carbinolamine dehydratase 2)
- CILP2 (cartilage intermediate layer protein 2)
- COX19 (cytochrome c oxidase assembly factor COX19)
- ETAA1 (ETAA1 activator of ATR kinase)
- NDFIP1 (Nedd4 family interacting protein 1)
- ZNF552 (zinc finger protein 552)
- TMEM179B (transmembrane protein 179B)
- BACH2 (BACH transcriptional regulator 2)
- IL6ST (interleukin 6 cytokine family signal transducer)
- AZGP1 (alpha-2-glycoprotein 1, zinc-binding)
- COL6A2 (collagen type VI alpha 2 chain)
- TCP11L1 (t-complex 11 like 1)
- ZNF264 (zinc finger protein 264)
- SPHK2 (sphingosine kinase 2)
- CCNDBP1 (cyclin D1 binding protein 1)
- PSEN2 (presenilin 2)
- MAST2 (microtubule associated serine/threonine kinase 2)
- INO80D (INO80 complex subunit D)
- CMTM4 (CKLF like MARVEL transmembrane domain containing 4)
- ZNF250 (zinc finger protein 250)
- MICB (MHC class I polypeptide-related sequence B)
- CELSR1 (cadherin EGF LAG seven-pass G-type receptor 1)
- HECA (HECA ribonucleoprotein granule regulator)
- FASTK (Fas activated serine/threonine kinase)
- ABCC10 (ATP binding cassette subfamily C member 10)
- ANXA6 (annexin A6)
- SLF1 (SMC5/6 complex localization factor 1)
- METTL26 (methyltransferase like 26)
- KMT2B (lysine methyltransferase 2B)
- SYN2 (synapsin II)
- BICRA (BRD4 interacting chromatin remodeling complex associated protein)
- NFE2L1 (NFE2 like bZIP transcription factor 1)
- PCBD1 (pterin-4 alpha-carbinolamine dehydratase 1)
- AHI1 (Abelson helper integration site 1)
- BICRAL (BICRA like chromatin remodeling complex associated protein)
- SLC27A3 (solute carrier family 27 member 3)
- ANKRD36C (ankyrin repeat domain 36C)
- MID1IP1 (MID1 interacting protein 1)
- TMOD1 (tropomodulin 1)
- TIMP3 (TIMP metallopeptidase inhibitor 3)
- FAM120C (family with sequence similarity 120 member C)
- MRPS18C (mitochondrial ribosomal protein S18C)
- TREX1 (three prime repair exonuclease 1)
- TMPPE (transmembrane protein with metallophosphoesterase domain)
- ZNF518A (zinc finger protein 518A)
- ZSWIM7 (zinc finger SWIM-type containing 7)
- TWF1 (twinfilin actin binding protein 1)
- SP140L (SP140 like nuclear body protein)
- LSM11 (LSM11, U7 small nuclear RNA associated)
- ZFP37 (ZFP37 zinc finger protein)
- MAN2A2 (mannosidase alpha class 2A member 2)
- RAC3 (Rac family small GTPase 3)
- CLN3 (CLN3 lysosomal/endosomal transmembrane protein, battenin)
- HSPA12B (heat shock protein family A (Hsp70) member 12B)
- ZFP1 (ZFP1 zinc finger protein)
- MCF2L (MCF.2 cell line derived transforming sequence like)
- ERC2 (ELKS/RAB6-interacting/CAST family member 2)
- SNX19 (sorting nexin 19)
- C5 (complement C5)
- MIS12 (MIS12 kinetochore complex component)
- BIRC5 (baculoviral IAP repeat containing 5)
- NRP1 (neuropilin 1)
- PRG4 (proteoglycan 4)
- AKIRIN2 (akirin 2)
- YBX3 (Y-box binding protein 3)
- ZNF276 (zinc finger protein 276)
- CPEB2 (cytoplasmic polyadenylation element binding protein 2)
- RAB19 (RAB19, member RAS oncogene family)
- FCHO1 (FCH and mu domain containing endocytic adaptor 1)
- RPP14 (ribonuclease P/MRP subunit p14)
- AFF1 (ALF transcription elongation factor 1)
- BLOC1S3 (biogenesis of lysosomal organelles complex 1 subunit 3)
- FGG (fibrinogen gamma chain)
- PPP2R5B (protein phosphatase 2 regulatory subunit B'beta)
- MEGF8 (multiple EGF like domains 8)
- VSIR (V-set immunoregulatory receptor)
- CNEP1R1 (CTD nuclear envelope phosphatase 1 regulatory subunit 1)
- ABCC9 (ATP binding cassette subfamily C member 9)
- SPNS1 (SPNS lysolipid transporter 1, lysophospholipid)

Gene set: PF-04418948
